# AGPAT5

Organism: Homo sapiens
Source: CM4AI KOLF21J CRISPRi Gene Perturbation Atlas, Harmonizome

Up-regulated genes (199):
ABCA10, ABCA9, ABCC12, ABCC3, ACAN, ACSL5, ACSM4, ACTR3C, ACVR1C, ADAMDEC1, ADGRE3, ADGRG1, ADSS2, AGAP5, AJM1, ALAS2, ALB, ARID3C, ARL13A, ARMH2, ATOH8, ATP5F1E, AZGP1, C11orf86, C15orf40,
CARD9, CCDC152, CCDC17, CCDC30, CCDC89, CCL28, CCR3, CDCP2, CEMP1, CHI3L2, CHRNA10, CILK1, CLIP4, CLRN1, CNPPD1, CNR2, CRYBA1, CSAG3, CST4, CXCL1, CYP1A1, DCBLD2, DDI1, DDX53, DEFB123,
DQX1, EDN2, ELOA2, ENTPD2, ENTPD8, EVI2B, F2RL2, FAM167A, FAM221B, FAM228A, FAM43B, FAM8A1, FBXO30, FBXO38, FCMR, FOXJ1, G2E3, GABRD, GAGE10, GALP, GJA3, GJC2, GRID2, GSTT2, GSTT4,
GTF2IRD2B, GYPB, HDC, HHATL, HIGD2B, HMX3, IFNLR1, IGSF9B, IL16, IMPACT, INAFM1, INHBC, KDM4D, KLF1, KLRF2, KRT17, KRT86, LAMB3, LRRC25, LRRC43, LRRN4CL, LY6G5C, MAB21L3, MAGEA12, MEGF11,
MINDY2, MIOX, MMP12, MMP13, MNX1, MRLN, MRPS33, MTLN, MYH2, MYH4, NANOS2, NFIX, NPAP1, NUTM2F, ODAPH, OPN5, OR10A6, OR2AG1, OR52N4, OSR1, P2RY6, PAAF1, PCBD2, PLAT, PLIN4,
PNMA5, POU3F2, PPDPFL, PPP6R2, PRICKLE4, PRKRIP1, PRPH2, PRSS33, PRSS57, PRTN3, PTGFR, RAB10, REELD1, RGN, RGPD3, RNF157, ROPN1L, RSKR, RTL8B, S100A1, S100A12, SCIN, SDSL, SERPINB5, SERPINI2,
SERTM2, SH2D1A, SLC17A6, SLC25A41, SLC30A2, SLC36A2, SMPDL3A, ST6GALNAC3, STX16, SUGCT, SYCP2, TAS2R46, TASL, TBC1D10C, TBC1D3I, TBC1D3L, TBL1X, TBX1, TCF21, TEKT1, TEX19, TEX26, TEX261, TEX35, TIGIT,
TMEM156, TMEM52B, TOPORS, TPPP, TRIM10, TRIM14, TRPM2, TTR, TUBB8B, TUT4, UQCC5, UTS2, UTS2R, VCX3B, VTCN1, WDR18, WFDC10A, WNT11, WNT2, ZEB2, ZNF492, ZNF765, ZNF774, ZPLD1
